Organism: Homo sapiens
Source: Harmonizome dataset Tahoe Therapeutics Tahoe 100M Perturbation Atlas
Set type: drug perturbation
Association: gene-drug perturbation associations by differential expression of gene following drug perturbation
Measurement: gene expression by RNA-seq

Increased expression (100):
- TENM1 (teneurin transmembrane protein 1)
- SPTBN1 (spectrin beta, non-erythrocytic 1)
- SLC35F4 (solute carrier family 35 member F4)
- PSD3 (pleckstrin and Sec7 domain containing 3)
- RHOA (ras homolog family member A)
- CTNNA1 (catenin alpha 1)
- EZR (ezrin)
- MYH9 (myosin heavy chain 9)
- MAP1B (microtubule associated protein 1B)
- TRIO (trio Rho guanine nucleotide exchange factor)
- CREB5 (cAMP responsive element binding protein 5)
- GAREM1 (GRB2 associated regulator of MAPK1 subtype 1)
- LMO7 (LIM domain 7)
- MAST4 (microtubule associated serine/threonine kinase family member 4)
- ZFHX3 (zinc finger homeobox 3)
- HSPB1 (heat shock protein family B (small) member 1)
- SPTAN1 (spectrin alpha, non-erythrocytic 1)
- DST (dystonin)
- RHOB (ras homolog family member B)
- KLF7 (KLF transcription factor 7)
- SCG2 (secretogranin II)
- PTPRN2 (protein tyrosine phosphatase receptor type N2)
- PGM2L1 (phosphoglucomutase 2 like 1)
- MACF1 (microtubule actin crosslinking factor 1)
- YWHAZ (tyrosine 3-monooxygenase/tryptophan 5-monooxygenase activation protein zeta)
- CEMIP (cell migration inducing hyaluronidase 1)
- ERRFI1 (ERBB receptor feedback inhibitor 1)
- IQGAP3 (IQ motif containing GTPase activating protein 3)
- TPD52 (tumor protein D52)
- TPM3 (tropomyosin 3)
- CEACAM5 (CEA cell adhesion molecule 5)
- RIMS2 (regulating synaptic membrane exocytosis 2)
- HUWE1 (HECT, UBA and WWE domain containing E3 ubiquitin protein ligase 1)
- FNDC3B (fibronectin type III domain containing 3B)
- KCND2 (potassium voltage-gated channel subfamily D member 2)
- HSP90AB1 (heat shock protein 90 alpha family class B member 1)
- FAM13A (family with sequence similarity 13 member A)
- DYNC1H1 (dynein cytoplasmic 1 heavy chain 1)
- YWHAH (tyrosine 3-monooxygenase/tryptophan 5-monooxygenase activation protein eta)
- HNRNPA2B1 (heterogeneous nuclear ribonucleoprotein A2/B1)
- UBR5 (ubiquitin protein ligase E3 component n-recognin 5)
- TACC2 (transforming acidic coiled-coil containing protein 2)
- BACE2 (beta-secretase 2)
- HMGCS1 (3-hydroxy-3-methylglutaryl-CoA synthase 1)
- ANKH (ANKH inorganic pyrophosphate transport regulator)
- APP (amyloid beta precursor protein)
- MPRIP (myosin phosphatase Rho interacting protein)
- SLC22A23 (solute carrier family 22 member 23)
- GPC5 (glypican 5)
- ANXA2 (annexin A2)
- SYNE2 (spectrin repeat containing nuclear envelope protein 2)
- LMNB1 (lamin B1)
- ELF3 (E74 like ETS transcription factor 3)
- SCD (stearoyl-CoA desaturase)
- PLPP1 (phospholipid phosphatase 1)
- RPH3AL (rabphilin 3A like (without C2 domains))
- DTNA (dystrobrevin alpha)
- EIF2AK3 (eukaryotic translation initiation factor 2 alpha kinase 3)
- JUN (Jun proto-oncogene, AP-1 transcription factor subunit)
- HSD17B12 (hydroxysteroid 17-beta dehydrogenase 12)
- SLC9D1 (solute carrier family 9 member D1)
- KCNB2 (potassium voltage-gated channel subfamily B member 2)
- AKT3 (AKT serine/threonine kinase 3)
- AFF1 (ALF transcription elongation factor 1)
- NUMA1 (nuclear mitotic apparatus protein 1)
- XPO1 (exportin 1)
- HSPA8 (heat shock protein family A (Hsp70) member 8)
- CKAP5 (cytoskeleton associated protein 5)
- MED13L (mediator complex subunit 13L)
- MAP4 (microtubule associated protein 4)
- FNBP1L (formin binding protein 1 like)
- DPYSL2 (dihydropyrimidinase like 2)
- CD55 (CD55 molecule (Cromer blood group))
- ACSL3 (acyl-CoA synthetase long chain family member 3)
- ECPAS (Ecm29 proteasome adaptor and scaffold)
- ACACA (acetyl-CoA carboxylase alpha)
- ACTN4 (actinin alpha 4)
- PCBP3 (poly(rC) binding protein 3)
- DSPP (dentin sialophosphoprotein)
- GOLM1 (golgi membrane protein 1)
- LMNA (lamin A/C)
- KLF6 (KLF transcription factor 6)
- ABHD2 (abhydrolase domain containing 2, acylglycerol lipase)
- IQGAP1 (IQ motif containing GTPase activating protein 1)
- JAZF1 (JAZF zinc finger 1)
- ATP8B1 (ATPase phospholipid transporting 8B1)
- CTBP2 (C-terminal binding protein 2)
- KIF16B (kinesin family member 16B)
- DIAPH1 (diaphanous related formin 1)
- CENPF (centromere protein F)
- SHTN1 (shootin 1)
- RDH10 (retinol dehydrogenase 10)
- GBE1 (1,4-alpha-glucan branching enzyme 1)
- H1-4 (H1.4 linker histone, cluster member)
- MSI2 (musashi RNA binding protein 2)
- PRKDC (protein kinase, DNA-activated, catalytic subunit)
- RPL3 (ribosomal protein L3)
- RAPGEF1 (Rap guanine nucleotide exchange factor 1)
- PIK3R3 (phosphoinositide-3-kinase regulatory subunit 3)
- AKAP13 (A-kinase anchoring protein 13)

Decreased expression (100):
PDE10A GAPDH VGF CALCA FTL MT2A GRIK1 SGIP1 STC1 PTMA ADARB2 EGR1 NALF1 RPS21 HSP90B1 SNAP25 RPS6 RPS3 RPLP1 RPS8 RPL26 ACTG1 SLC7A2 S100A9 RPL8
NDRG1 HSP90AA1 RPL37 RPL37A MCL1 RORA IFI6 ATP5F1E RPS19 ISG15 ZNF292 PTCHD4 RPS16 PITPNC1 LOC112694756 RPL19 SNTG1 RPL23 TENT5A CACNA1D RPL38 IGFBP2 RPL36 POTEF RPS27
PFN1 UQCRB RPS23 RPL32 RPS29 RPL31 PEG10 RPL30 RPS25 STAT1 RPL11 GNAS ATP5F1B RPS12 P4HB IRS2 RPLP2 RPS27A RPL35A TMSB10 TOX RPL5 CHCHD2 RPL12 NIPBL
RPL35 PSMA7 TNRC6B ESRRG RPS14 FAAH2 RPL17-C18orf32 TUBB4B RPL34 RPL7 COX4I1 RPS5 DOCK5 RPL28 TAX1BP1 COX6C RPLP0 MCTP1 RGS7 DEK LSAMP MYCBP2 B2M SINHCAF EIF4A1

Gene set: Pitavastatin (Calcium)_SHP-77
Pitavastatin (Calcium) perturbation in SHP-77 cell line (Tahoe Therapeutics)
